Gene set: CPC016 ASC 24H-ntncb hydrochloride-10.0
Species: Homo sapiens
Database: Enrichr library LINCS L1000 Chem Pert
Set type: genes differentially expressed after treatment with a drug or compound
Resource: https://clue.io/

Up-regulated or higher (52):
- ANKMY1 (ankyrin repeat and MYND domain containing 1)
- ANO2 (anoctamin 2)
- AP3S2 (adaptor related protein complex 3 subunit sigma 2)
- APC (APC regulator of Wnt signaling pathway)
- ARHGAP28 (Rho GTPase activating protein 28)
- ARL6IP1 (ARL6 interacting reticulophagy regulator 1)
- ASGR1 (asialoglycoprotein receptor 1)
- ATP2B3 (ATPase plasma membrane Ca2+ transporting 3)
- B3GNT3 (UDP-GlcNAc:betaGal beta-1,3-N-acetylglucosaminyltransferase 3)
- BATF (basic leucine zipper ATF-like transcription factor)
- CA12 (carbonic anhydrase 12)
- CACYBP (calcyclin binding protein)
- CBFA2T2 (CBFA2/RUNX1 partner transcriptional co-repressor 2)
- CD84 (CD84 molecule)
- CDHR1 (cadherin related family member 1)
- CDK2 (cyclin dependent kinase 2)
- CHIC2 (cysteine rich hydrophobic domain 2)
- CIZ1 (CDKN1A interacting zinc finger protein 1)
- CLCN7 (Cl-/H+ antiporter 7)
- CLPX (caseinolytic mitochondrial matrix peptidase chaperone subunit X)
- CLTA (clathrin light chain A)
- COL1A1 (collagen type I alpha 1 chain)
- COL4A3 (collagen type IV alpha 3 chain)
- CRISP1 (cysteine rich secretory protein 1)
- CRISP3 (cysteine rich secretory protein 3)
- CRK (CRK proto-oncogene, adaptor protein)
- DCAF6 (DDB1 and CUL4 associated factor 6)
- DLGAP1 (DLG associated protein 1)
- DNAH3 (dynein axonemal heavy chain 3)
- DNAJC9 (DnaJ heat shock protein family (Hsp40) member C9)
- DSG2 (desmoglein 2)
- DTL (denticleless E3 ubiquitin protein ligase adapter)
- EP400 (E1A binding protein p400)
- GMNN (geminin DNA replication inhibitor)
- GNAT1 (G protein subunit alpha transducin 1)
- GNG5 (G protein subunit gamma 5)
- GNL3L (G protein nucleolar 3 like)
- GSK3A (glycogen synthase kinase 3 alpha)
- GUCY1B1 (guanylate cyclase 1 soluble subunit beta 1)
- GUCY1B2 (guanylate cyclase 1 soluble subunit beta 2 (pseudogene))
- IFT81 (intraflagellar transport 81)
- LOXL1 (lysyl oxidase like 1)
- NAV2 (neuron navigator 2)
- NAXD (NAD(P)HX dehydratase)
- NET1 (neuroepithelial cell transforming 1)
- PRLH (prolactin releasing hormone)
- PTK2B (protein tyrosine kinase 2 beta)
- PTPRF (protein tyrosine phosphatase receptor type F)
- RETREG2 (reticulophagy regulator family member 2)
- RPL39L (ribosomal protein L39 like)
- SMC1A (structural maintenance of chromosomes 1A)
- TENT4A (terminal nucleotidyltransferase 4A)

Down-regulated or lower (29):
- CYLD (CYLD lysine 63 deubiquitinase)
- SLC14A2 (solute carrier family 14 member 2)
- AVEN (apoptosis and caspase activation inhibitor)
- CYP51A1 (cytochrome P450 family 51 subfamily A member 1)
- HNRNPH2 (heterogeneous nuclear ribonucleoprotein H2)
- KEAP1 (kelch like ECH associated protein 1)
- CDKL5 (cyclin dependent kinase like 5)
- ATP6V0C (ATPase H+ transporting V0 subunit c)
- C2CD2 (C2 calcium dependent domain containing 2)
- AGRN (agrin)
- TIMM17B (translocase of inner mitochondrial membrane 17B)
- GRK3 (G protein-coupled receptor kinase 3)
- GABRR2 (gamma-aminobutyric acid type A receptor subunit rho2)
- FAM149B1 (family with sequence similarity 149 member B1)
- EHMT1 (euchromatic histone lysine methyltransferase 1)
- DUSP7 (dual specificity phosphatase 7)
- PTPN21 (protein tyrosine phosphatase non-receptor type 21)
- CCL5 (C-C motif chemokine ligand 5)
- PTPRF (protein tyrosine phosphatase receptor type F)
- BAD (BCL2 associated agonist of cell death)
- ACOX1 (acyl-CoA oxidase 1)
- MYL9 (myosin light chain 9)
- APOOL (apolipoprotein O like)
- LSR (lipolysis stimulated lipoprotein receptor)
- IKBKE (inhibitor of nuclear factor kappa B kinase subunit epsilon)
- ABHD2 (abhydrolase domain containing 2, acylglycerol lipase)
- CES3 (carboxylesterase 3)
- PKLR (pyruvate kinase L/R)
- NHLRC2 (NHL repeat containing 2)
